Organism: Homo sapiens
Source: Harmonizome dataset Carcinogenome Chemical Perturbation Carcinogenicity Signatures
Set type: small molecule perturbation
Association: gene-small molecule perturbation associations by differential expression of gene following small molecule perturbation
Measurement: gene expression by L1000 assay

Increased expression (24):
- INPP4B (inositol polyphosphate-4-phosphatase type II B)
- ADRB2 (adrenoceptor beta 2)
- CYCS (cytochrome c, somatic)
- LCN2 (lipocalin 2)
- MYLK (myosin light chain kinase)
- UBQLN2 (ubiquilin 2)
- P4HTM (prolyl 4-hydroxylase, transmembrane)
- MLLT11 (MLLT11 transcription factor 7 cofactor)
- ABHD4 (abhydrolase domain containing 4, N-acyl phospholipase B)
- TIAM1 (TIAM Rac1 associated GEF 1)
- DIPK1A (divergent protein kinase domain 1A)
- SMARCD2 (SWI/SNF related BAF chromatin remodeling complex subunit D2)
- GFOD1 (Gfo/Idh/MocA-like oxidoreductase domain containing 1)
- GSTZ1 (glutathione S-transferase zeta 1)
- TBP (TATA-box binding protein)
- CCL2 (C-C motif chemokine ligand 2)
- CPVL (carboxypeptidase vitellogenic like)
- SNAP25 (synaptosome associated protein 25)
- MCUR1 (mitochondrial calcium uniporter regulator 1)
- SLC25A14 (solute carrier family 25 member 14)
- CEBPZ (CCAAT enhancer binding protein zeta)
- IKZF1 (IKAROS family zinc finger 1)
- ACY1 (aminoacylase 1)
- SLC35A3 (solute carrier family 35 member A3)

Decreased expression (25):
TARBP1 ZNF586 OXA1L NT5DC2 FASTKD5 LDHD CD320 DHRS7 NUP85 EIF5 GNAS PCNA RAI14 IDH1 TXNRD1 PLEKHJ1 CCNB1 DNM1L RGS2 SNX11 ST6GALNAC2 NR2F6 CDADC1 FGF4 NAT9

Gene set: CRCGN009_HEPG2_24H:E11
o,o-diethyl o-(4-nitrophenyl) thiophosphate 1.33 um perturbation at 24 h in HEPG2 (Carcinogenome)
